Organism: Homo sapiens
Source: Harmonizome dataset NIBR DRUG-seq U2OS MoA Box Gene Expression Profiles
Set type: drug perturbation
Association: gene-drug perturbation associations by differential expression of gene following drug perturbation
Measurement: gene expression by RNA-seq

Increased expression (535):
MT2A CDC20 PFN1 TIMP1 HRNR MT1E EIF6 TAGLN KRT18 VGF UPP1 TGM2 RHOC PDLIM4 SLC3A2 LGALS3BP PLEC CSRP1 KRTAP2-3 MRPL12 RHOG EXOSC4 ADRM1 LINC02762 TIMM13
RPS19BP1 SH3BGRL3 PHLDA2 HSPA8 LSM7 SNRPB KIFC3 ARFGAP1 GAPDH MT1X HSP90AB1 SLC52A2 RANGAP1 SPHK1 SDC4 OAZ1 PPP1R14B TMEM147 HSD17B10 ATP6V0B PUF60 SNU13 FOSB MAP2K3 LY6E
PSMD2 TOMM40 NOP16 RPL28 ETV4 MRPS34 ZNF593 RNF145 CCNB1 ZYX CAVIN1 RPS28 PES1 IRAK1 NUDC DVL1 PLAUR EXTL3 ARPC4-TTLL3 ITGA3 GPATCH4 EPHA2 RRP9 SSR3 PYCR1
RPS2 PLPP2 CIAO2B MAFF RUVBL2 CD59 CDC42EP1 TXNRD2 CLIC1 ENTPD6 KISS1 DDX56 SNRNP70 RSL1D1 ZNRD2 RPL8 BCAP31 SMAGP EIF3G KLF16 KRT17 NME1 PXDN TROAP PIMREG
HRH3 RBM42 COX8A UBB NUP93 PPM1F MRPS26 EIF5AL1 GRWD1 IMPDH1 IMP4 RHOF CAPN15 EFHD2 PRMT1 CCNI TSPO LMNA RPS15 MYL9 RPL37A FARSA IPO4 EMILIN2 TMBIM6
CD63 GNG5 POLR3H SRRT UBE2S DCTPP1 PPIB YDJC RPL29 RPP21 PDRG1 FOSL1 SMTN SCYL1 PRELID1 TIMM50 KRT34 TPD52L2 RBM14-RBM4 PIM3 GDF15 MT1H QSOX1 TBCB DHX30
RANBP1 SEC61A1 PFDN2 CSNK2B ACTG1 GSTP1 GADD45GIP1 WDR1 MRPL13 GRINA MYDGF MFSD2B MAPKAPK2 GALE MDH2 LAMTOR1 KCNN4 BOP1 NAA10 NECTIN2 TPM2 RPS11 TSPAN4 LIMK2 EIF3B
NFKBIE PTRH1 SYTL3 S100A6 IL11 EIF4EBP1 CHPF ASL POLR1D PHC2 HMOX2 ATG101 PHB2 ZNF598 SUN2 UBTD1 SNRPD2 JMJD6 ITPA ATP5F1D LAMB3 PLOD3 PPY MLF2 AHSA1
C11orf68 NHP2 NOC2L ELOF1 CENPB MRPS2 TRMT112 CCL3 PSMB3 IMPDH2 SLC7A5 RFTN1 EVA1A BAK1 TMED3 MTLN BCL2L1 COPRS B4GALT2 DCXR ZNF316 P4HB DHX37 VPS28 TRMU
ITGB5 MIIP ARC MAPKAPK3 IL18 ROBO4 SLC19A1 CNN2 GPSM1 AUP1 SLC1A5 CIB1 TRPM2 BOLA2B PRPF31 PIEZO1 POTEF ATAD3A TAF10 RPL18A MMP9 EBNA1BP2 EIF3C FXYD5 PLAU
PPIF SCO2 ARFRP1 CCT3 AURKAIP1 CLUH LTBR MRPL30 DPEP3 S100A9 NIBAN2 CSNK1E KRT81 MRPL4 RNASEH1 MED15 PPP1R18 NTMT1 HGS HSPBP1 MRPL34 NDUFA13 AGO2 FUS CD151
TMEM115 OSBP2 CLPTM1 DNLZ MAP3K11 ENO1 CLMB CSNK1D NEDD4L RPUSD1 AIMP2 MRPL52 PLK1 RBM8A CD44 C8orf33 SLC75A1 EHBP1L1 TWNK ARHGDIA PQBP1 IDH3G PUS1 C19orf33 MRPL55
SEMA7A RAC2 QTRT2 DRG2 EEF1AKMT4 RRP7A SH2D5 GRK6 SRMS TM4SF1 PRR11 TACC3 KIF22 DNAJC11 ATAD3B WDR46 AP1S1 ATP5MC1 TPST1 MYEOV MAP1S MAP7D1 NCLN ERCC1 FKBP4
ZNHIT1 MRPL41 SZRD1 TUFM CTTN CANT1 ITGA5 RNASE1 TAGLN2 IER2 CTPS1 PLK3 NOC4L SLC39A3 TRIB3 SF3B4 NOSIP SSNA1 BUD23 MTA2 C19orf25 SURF2 TMEM205 POP7 CLTB
ARMC6 RNF181 ZNF787 GSK3A G0S2 SLC35F6 GPR176 STX1A OCIAD2 TEAD4 RPL18 S100A2 NANS DVL3 ELOVL1 CORO7-PAM16 ASB6 SYNGR2 FASTKD4 NOP10 CST3 AVPI1 NXF1 CLSTN1 SERTAD1
YWHAB AP2S1 FOXD1 POLR2J GUK1 TIMM44 TNIP1 HM13 NDUFB8 PI4KB EHD1 EWSR1 FAAP20 UBALD2 KCNH8 NOL6 TPI1 LRRC59 MRPL23 USP36 CDC37 PPP1R16A EMC6 ACD KLF2
FMNL1 C11orf24 PSMB6 NR4A3 CXXC1 FGF5 ZNFX1 DUSP7 MRPL36 PPAN-P2RY11 TMEM109 SAFB2 AGPAT2 ENTR1 AGRN DESI2 RAPGEF3 BCL2L12 CALR ATG4B PITX1 MBOAT7 LAMC2 TUBB4B BIRC5
GIPC1 NUDT1 MYO1E IER3 PLEKHJ1 PSMG4 SCAMP3 NSMF POLR2C KCNMA1 COX6B1 TRAP1 RRP1B CHMP1A PPM1G CCDC85B GEMIN7 MZT2B GAS2L1 IL24 FGF1 NUBP2 SLC39A13 VASP DNMBP
A2M LUC7L MED10 PPP1R15A CSF2 HBEGF WDR74 TRAF1 COX19 PEF1 MGLL LSM10 FLNC RNF126 RPLP1 CCDC86 TEX261 LBHD1 LAMC3 TBL3 TADA3 DUSP2 NLRP5 SPNS1 URM1
BCS1L TRAF4 PSMC4 YIPF2 FN1 UNC13D SYDE1 LRRFIP1 BYSL DNTTIP1 EXOC7 PCSK7 PIH1D1 TNFRSF12A FHOD1 LRWD1 FBXW5 UBAP2L TMEM171 E2F4 TINAGL1 RPL10L PTGES3L-AARSD1 SLC25A22 NLE1
COL22A1 RPS9 COPE OTUB1 BCAR1 SLC6A8 MTHFD1 GSTO1 INF2 MFGE8 MDFI STIP1 GDPD5 PPDPF PSMD8 TOP1MT PLIN3 RNASEH2A ATOX1 ERCC2 LLPH GATAD2A PMPCA EHD4 RPL41
SMYD5 EIF4A1 RABEPK YIF1A METTL26 RFNG GPR3 SACK1G ITPRIP HMGA1

Decreased expression (544):
DHRS2, EDN2, MAGED1, PCLAF, SMIM29, RRM2, TOP2A, TMSB4X, CPA4, TPT1, TPM1, EEF1A1, BMP4, TRIR, TPGS2, GINS2, GNAS, JPT1, CALM2, MAGED4B, PLCXD1, ARL6IP1, GABARAP, CDKN1C, MUSK,
ACKR3, RNF187, MCM6, SMCO4, CXCL14, UBE2C, BNIP3L, LRRN1, WNT11, SCD, HERC2, CREB3L4, C1orf198, GADD45B, PLCE1, GTPBP3, LOXL4, MELK, TUBB, CCDC12, RPS4X, STMN1, RHOBTB3, CRYAB, CIAO2A,
RPL5, ERG28, FSTL1, ZXDB, CSDC2, LRRC37B, HSPA1A, SEPTIN3, TCF19, NAP1L1, RPS8, MAB21L4, BEX3, MCM3, CBX5, ZMIZ1, MTHFD2, APOBEC3B, BEST1, GXYLT2, CARHSP1, TNFSF9, TMEM37, UCP2, TNS3,
E2F1, SMAD6, NREP, TYMS, JUND, DCBLD1, PDLIM1, CDC25C, IDH1, DNAJC1, AKR1B1, FAM111A, DUT, CDC6, PGRMC1, STARD4, GLIS2, MAP1B, MCM5, ALDH3B1, MSMO1, ERBIN, NFKBIA, CCNG1, WFS1,
SIN3A, SSC4D, MN1, ACAA2, RPL3, PRAME, IMPA2, SDR42E1, RPS6, RAB26, GLS2, MOV10, SH3D19, TRO, ALOX5, PRR5L, IDH2, MTA3, HSD17B4, DDX17, SOX4, TSLIG3B, AKIP1, GLO1, SLC38A2,
IGFBP5, RAB6B, RASSF4, ZNF281, CSE1L, TMEM38A, RAB11FIP4, RPL32, RPL34, RPS12, PAPSS1, EID1, PINK1, PIANP, TMED10, FEN1, CENPM, RARRES2, TP53I11, ANXA10, KTN1, KRT10, RPS3A, VMP1, HAPLN1,
ARLN, KPNA2, FIS1, CNN3, WNT5A, TMEM50B, AHNAK2, NACA, SLC1A4, ASH2L, MXD3, FBXO5, PTMA, PIDD1, P4HA2, RARS2, ORC3, CKS1B, ALDH9A1, DNAJB1, SDC2, AP1M2, LIN7B, BRK1, CYB5A,
PTGES3, MAGED2, NDN, PRDX3, ABLIM1, SEMA3B, FAM20C, ARID1A, LIMS1, SCPEP1, NXN, CALM1, AKT3, TEAD2, STAU1, EIF3L, SULT1A4, RPL10A, RIMS3, ERH, MTUS1, AP3S1, TUBA1C, NOTCH3, AMIGO2,
PRKDC, HDLBP, GPRC5A, CLTC, PXMP2, MCM7, TIA1, SAC3D1, RBM5, POLA2, ARHGEF11, NBEAL1, EPHB6, HNRNPDL, VKORC1, RPL12, ENO2, PDXK, CDK1, GSTM4, ZNF395, OGFRL1, ZKSCAN2, IER5, ANXA11,
LMCD1, MTPN, XPO1, CLU, CAPZA1, RPS27A, MBOAT2, HRCT1, STIL, SH3BP5, CIRBP, DNAJB2, NFIB, ADGRG1, ARPC1A, LANCL1, ELAVL1, NSF, ZWINT, HS6ST1, VBP1, HTATIP2, ADGRD1, COX14, LDLRAD4,
EEF1D, NBDY, TCFL5, CDCA3, RPL23A, LYPD6, ASIC1, XPC, WDR76, RPL13A, LARP6, TTC3, TGFB2, LBR, AHI1, UQCRH, SMAD7, PCLO, GINS1, PEX11B, LSM5, FKBP1A, ARHGEF40, TTC9C, SHOC1,
GOPC, MMP24, TMEM106C, SSBP2, MBTPS1, CSDE1, TMPRSS4, DEPP1, HYLS1, SUMO2, TMX1, NSG1, PGM1, CTSL, RIPOR2, TIMELESS, KANK2, RNASEH2B, TRIM26, FTH1, TP53I3, ARL8A, USP1, KMT2E, DENND4C,
GABARAPL1, DAND5, LPIN1, ARL4C, NIT2, SERPINB6, MRFAP1, CNFN, OSBPL9, HAUS4, METAP1, CLIC3, HNRNPA2B1, TSPAN3, AP3B1, NPC2, CDC25A, RDH10, WWC2, TMPRSS3, HINT1, KCNMB4, PPP1CC, KREMEN2, TCF7L2,
CLSPN, CDC42EP3, CHAF1B, TMSB15C, FOXS1, GGTLC2, WNT6, EZH2, KCTD9, STARD5, TCAIM, MEIS1, WDR48, MYO5B, SLBP, ENAH, HACD3, TSC22D1, TMED7, ATP6AP2, DPM1, SALL2, WIPI1, FKBP1B, YWHAQ,
POMZP3, SPAG4, CLDN4, C1QTNF2, TELO2, GLIPR2, MAGT1, PER3, KLHL5, RBP1, CYFIP1, LSM14B, OAT, CBX2, MAGEF1, FAM168A, TRIM16, C19orf81, NEFL, RNF103-CHMP3, ARL3, CFL2, CDKN2C, PGRMC2, TRAM1,
RASA4B, RBBP4, VPS37D, ACAP3, N4BP1, CAMK1D, CDKN2D, HMGN3, VIM, COMMD3, ESCO2, ZNF16, ADNP, GLI2, GNPTAB, MGST1, TCEAL6, GSN, CANX, ITGAV, PLAC8, CUL4B, SRP14, KCNK1, CSTF2T,
SNAPIN, RAP1A, IRS1, EDIL3, BOD1, TFG, ASF1B, PKIB, RNF115, ARL6IP5, TMPO, OGDHL, NDUFB1, CRTAP, NUCB2, ARMCX2, GXYLT1, PFN2, E2F2, RAD18, DNAJC21, NCOA7, IFT22, TMEM230, PFDN1,
KIF24, LPIN2, GOLGA7, RASGEF1A, ATAD5, ZMYM3, DHRS4, ERP29, SORT1, DBI, RECK, FBXO22, CCNL2, PITPNB, MYH10, EID2, RPL6, DDB2, SRSF2, F2R, RPS20, SARAF, TMEM237, ZNF487, KIF15,
PARP2, RPL26, ZFYVE26, ORAI1, QSER1, OTULINL, CREB3L1, LMO4, SLC12A7, C9orf40, ERV3-1, MDK, C14orf93, BTBD7, LAMA5, PPM1D, EPB41, ATRX, CCDC152, POLK, KRT80, SUOX, FOXF2, ZNRF2, CASP7,
COL16A1, ACTR3, TMEM44, NBPF1, TMEM263, ENOSF1, MAPK1IP1L, EPM2AIP1, SMC5, GAS6, SIVA1, ZNF821, KDELR3, CX3CL1, VAMP1, WBP1L, MOB1A, WTAP, MRPL33, LONP1, PALLD, HEBP1, RNF150, QPRT, EIF4EBP2,
CACFD1, BAG2, ZDHHC4, RTN4R, PAPSS2, RAB32, ATP5PB, MRPL57, INSIG1, SEMA4D, RCAN2, TRIM6-TRIM34, TCEAL4, HACD2, LGALSL, MCC, MARCKSL1, HPS5, ROGDI, IMMP1L, ICE2, SSH1, PLCD1, HNRNPF, RTN4RL2,
BBX, MAP3K7CL, B4GALT1, MANSC1, ATP6V0E2, TARDBP, CENPI, ASS1, MATR3, NHSL2, NUCKS1, UGP2, GNAL, EIF2AK2, TFDP2, MTMR11, IRF2BPL, ATMIN, MPLKIP

Set: AF-00-QK19_10uM
Dose=10uM, 1-methyl-3-[(Z)-(4-oxo-3-prop-2-enyl-1,3-thiazolidin-2-ylidene)amino]thiourea, Apoptosis Inducers targeting RORA (Novartis, 5487510)
Link: https://pubchem.ncbi.nlm.nih.gov/compound/5487510
